Gene list: LJP006 HT29 24H-BMS-387032-0.37
Species: Homo sapiens
Database: Enrichr library LINCS L1000 Chem Pert
Set type: genes differentially expressed after treatment with a drug or compound
Resource: https://clue.io/

Up-regulated or higher (111):
- DST (dystonin)
- HBEGF (heparin binding EGF like growth factor)
- LHX2 (LIM homeobox 2)
- MICB (MHC class I polypeptide-related sequence B)
- ME1 (malic enzyme 1)
- APOA2 (apolipoprotein A2)
- SPTLC2 (serine palmitoyltransferase long chain base subunit 2)
- PIR (pirin)
- COLEC12 (collectin subfamily member 12)
- MAFB (MAF bZIP transcription factor B)
- LAPTM4B (lysosomal protein transmembrane 4 beta)
- SAMD4A (sterile alpha motif domain containing 4A)
- ADIRF (adipogenesis regulatory factor)
- RIOK3 (RIO kinase 3)
- FOXC1 (forkhead box C1)
- CTSS (cathepsin S)
- LAMP1 (lysosome associated membrane protein 1)
- TIPARP (TCDD inducible poly(ADP-ribose) polymerase)
- SOX9 (SRY-box transcription factor 9)
- EVL (Enah/Vasp-like)
- UTP14A (UTP14A small subunit processome component)
- DCLK1 (doublecortin like kinase 1)
- RBP1 (retinol binding protein 1)
- CDK5R1 (cyclin dependent kinase 5 regulatory subunit 1)
- RNMT (RNA guanine-7 methyltransferase)
- CHERP (calcium homeostasis endoplasmic reticulum protein)
- EGR3 (early growth response 3)
- MT1F (metallothionein 1F)
- SACS (sacsin molecular chaperone)
- H2BC8 (H2B clustered histone 8)
- XYLT1 (xylosyltransferase 1)
- DCTD (dCMP deaminase)
- YTHDF1 (YTH N6-methyladenosine RNA binding protein F1)
- CDKN1C (cyclin dependent kinase inhibitor 1C)
- CHMP1B (charged multivesicular body protein 1B)
- PER2 (period circadian regulator 2)
- AKAP8 (A-kinase anchoring protein 8)
- SEH1L (SEH1 like nucleoporin)
- ECM1 (extracellular matrix protein 1)
- APLP2 (amyloid beta precursor like protein 2)
- KLF10 (KLF transcription factor 10)
- SMAD3 (SMAD family member 3)
- FOS (Fos proto-oncogene, AP-1 transcription factor subunit)
- OLFM1 (olfactomedin 1)
- HBE1 (hemoglobin subunit epsilon 1)
- ALDH6A1 (aldehyde dehydrogenase 6 family member A1)
- COBL (cordon-bleu WH2 repeat protein)
- ATP6V1D (ATPase H+ transporting V1 subunit D)
- MT1G (metallothionein 1G)
- GPX3 (glutathione peroxidase 3)
- WIF1 (Wnt inhibitory factor 1)
- HMOX1 (heme oxygenase 1)
- ALB (albumin)
- MT1X (metallothionein 1X)
- ANKRD10 (ankyrin repeat domain 10)
- SCD5 (stearoyl-CoA desaturase 5)
- KCNK1 (potassium two pore domain channel subfamily K member 1)
- TICAM1 (TIR domain containing adaptor molecule 1)
- GAD1 (glutamate decarboxylase 1)
- ALDH1A3 (aldehyde dehydrogenase 1 family member A3)
- PHLDA1 (pleckstrin homology like domain family A member 1)
- TMEFF1 (transmembrane protein with EGF like and two follistatin like domains 1)
- CCN1 (cellular communication network factor 1)
- PNMA1 (PNMA family member 1)
- DUSP22 (dual specificity phosphatase 22)
- GPR137B (G protein-coupled receptor 137B)
- ARPP19 (cAMP regulated phosphoprotein 19)
- EGR1 (early growth response 1)
- PDLIM5 (PDZ and LIM domain 5)
- ANXA10 (annexin A10)
- FHL2 (four and a half LIM domains 2)
- GADD45B (growth arrest and DNA damage inducible beta)
- CTSB (cathepsin B)
- ABAT (4-aminobutyrate aminotransferase)
- FUCA1 (alpha-L-fucosidase 1)
- NR4A3 (nuclear receptor subfamily 4 group A member 3)
- HTATIP2 (HIV-1 Tat interactive protein 2)
- MLF1 (myeloid leukemia factor 1)
- NPL (N-acetylneuraminate pyruvate lyase)
- PKD1P1 (polycystin 1, transient receptor potential channel interacting pseudogene 1)
- SPEN (spen family transcriptional repressor)
- AXL (AXL receptor tyrosine kinase)
- DNTTIP2 (deoxynucleotidyltransferase terminal interacting protein 2)
- GNAL (G protein subunit alpha L)
- CYP1A1 (cytochrome P450 family 1 subfamily A member 1)
- INPP1 (inositol polyphosphate-1-phosphatase)
- GLUD1 (glutamate dehydrogenase 1)
- ASMTL (acetylserotonin O-methyltransferase like)
- MPPED2 (metallophosphoesterase domain containing 2)
- FAM171A1 (family with sequence similarity 171 member A1)
- IL6ST (interleukin 6 cytokine family signal transducer)
- TUSC3 (tumor suppressor candidate 3)
- PRKCB (protein kinase C beta)
- DNM1 (dynamin 1)
- HLF (HLF transcription factor, PAR bZIP family member)
- GOLGA8H (golgin A8 family member H)
- CELF2 (CUGBP Elav-like family member 2)
- TMOD1 (tropomodulin 1)
- MT1E (metallothionein 1E)
- FOSB (FosB proto-oncogene, AP-1 transcription factor subunit)
- CTSL (cathepsin L)
- FOSL1 (FOS like 1, AP-1 transcription factor subunit)
- TMSB15A (thymosin beta 15A)
- PDK4 (pyruvate dehydrogenase kinase 4)
- SAT1 (spermidine/spermine N1-acetyltransferase 1)
- ALOX5 (arachidonate 5-lipoxygenase)
- F2RL1 (F2R like trypsin receptor 1)
- CXADR (CXADR cell adhesion molecule)
- AKAP12 (A-kinase anchoring protein 12)
- MIR22HG (MIR22 host gene)
- PRAME (PRAME nuclear receptor transcriptional regulator)

Down-regulated or lower (66):
- ACSL3 (acyl-CoA synthetase long chain family member 3)
- ACSL5 (acyl-CoA synthetase long chain family member 5)
- ALOX5AP (arachidonate 5-lipoxygenase activating protein)
- AMIGO2 (adhesion molecule with Ig like domain 2)
- ARFIP2 (ARF interacting protein 2)
- ATP1B1 (ATPase Na+/K+ transporting subunit beta 1)
- C1S (complement C1s)
- CA12 (carbonic anhydrase 12)
- CDC20 (cell division cycle 20)
- CDC25B (cell division cycle 25B)
- CEACAM1 (CEA cell adhesion molecule 1)
- CEACAM5 (CEA cell adhesion molecule 5)
- COG2 (component of oligomeric golgi complex 2)
- CPA3 (carboxypeptidase A3)
- DEPP1 (DEPP autophagy regulator 1)
- DNAJA1 (DnaJ heat shock protein family (Hsp40) member A1)
- DNAJC9 (DnaJ heat shock protein family (Hsp40) member C9)
- DPYSL2 (dihydropyrimidinase like 2)
- FADS1 (fatty acid desaturase 1)
- FCER1A (Fc epsilon receptor Ia)
- FXYD3 (FXYD domain containing ion transport regulator 3)
- GALE (UDP-galactose-4-epimerase)
- GATA2 (GATA binding protein 2)
- GRWD1 (glutamate rich WD repeat containing 1)
- GTPBP8 (GTP binding protein 8)
- HOPX (HOP homeobox)
- HPGD (15-hydroxyprostaglandin dehydrogenase)
- IGKC (immunoglobulin kappa constant)
- IGL (immunoglobulin lambda locus)
- JCHAIN (joining chain of multimeric IgA and IgM)
- LTF (lactotransferrin)
- LUM (lumican)
- MAP3K5 (mitogen-activated protein kinase kinase kinase 5)
- MB (myoglobin)
- MRPL12 (mitochondrial ribosomal protein L12)
- MYLK (myosin light chain kinase)
- NAT1 (N-acetyltransferase 1)
- NPY1R (neuropeptide Y receptor Y1)
- PAEP (progestagen associated endometrial protein)
- PCNA (proliferating cell nuclear antigen)
- PDHX (pyruvate dehydrogenase complex component X)
- POLE2 (DNA polymerase epsilon 2, accessory subunit)
- POP4 (POP4 ribonuclease P/MRP subunit)
- PSMB3 (proteasome 20S subunit beta 3)
- PSMG1 (proteasome assembly chaperone 1)
- RRAGA (Ras related GTP binding A)
- S100A7 (S100 calcium binding protein A7)
- S100A8 (S100 calcium binding protein A8)
- S100A9 (S100 calcium binding protein A9)
- S100P (S100 calcium binding protein P)
- SHB (SH2 domain containing adaptor protein B)
- SKIC8 (SKI8 subunit of superkiller complex)
- SLC12A2 (solute carrier family 12 member 2)
- SLC2A5 (solute carrier family 2 member 5)
- SLC5A3 (solute carrier family 5 member 3)
- SLN (sarcolipin)
- SMAD1 (SMAD family member 1)
- SPINK1 (serine peptidase inhibitor Kazal type 1)
- SPTSSA (serine palmitoyltransferase small subunit A)
- TCIM (transcriptional and immune response regulator)
- TNFRSF1A (TNF receptor superfamily member 1A)
- TOP2A (DNA topoisomerase II alpha)
- TRIB3 (tribbles pseudokinase 3)
- TTC39A (tetratricopeptide repeat domain 39A)
- TUBB4B (tubulin beta 4B class IVb)
- UMPS (uridine monophosphate synthetase)
